Set: Zidovudine-1473 uM in DMSO-Rat-Primary rat hepatocytes-1d
Species: Rattus norvegicus
Database: Enrichr library DrugMatrix
Set type: genes differentially expressed in rat or human cells and tissues after a compound
Resource: https://ntp.niehs.nih.gov/drugmatrix/

Up-regulated or higher (281):
Net1, Sec11a, Atp6v1c1, Plcg1, Purb, Bckdhb, Gusb, Atp6v1a, Cd63, Gpnmb, Decr1, Cops9, Pgap6, Acaa2, Sypl1, Plekhb2, Eif2s2, Popdc2, Ebpl, Cnn2, Xpo1, Prkd3, Adtrp, Cmc1, Mrps5,
Npc2, Tmem43, Acta1, Itih3, Apoa2, Amfr, Gpm6a, Bex3, Acot13, Nipsnap1, Fam216a, Rps11, Wdr36, Txn1, Esam, Prph, Tsc22d1, Vps51, Cuta, Ndufb8, Nsmce1, Comt, Rnf5, Sms, Sdhb,
Fermt2, Echdc2, Vdac3, Serpinb9, Dpp7, Eef1b2, S100a16, Tfrc, Rmi1, Cisd1, Rpl23, Gnb1, Sqor, Reep6, Tmed10, Tmem50a, Fbxl5, Tmem14c, Dnaja2, Psmc1, Tpm4, Dstn, Dync1i2, Pawr, Mrpl43,
Gbe1, Gsta2, Rhoc, Egln1, Rnls, Psmd2, Pecr, Abcf1, Tmem205, Itm2c, Wdr1, Nptxr, Gabarap, Dync1li2, Ephx2, Marcksl1, Lrpap1, Dynlt3, Mrfap1, Uap1l1, Ifrd1, Rbpms2, Rras, Fundc1, Manba,
Tnip1, Chd7, Adipor2, Ddx39a, Hexa, Nme2, Mrpl52, Kank1, Tes, Coa5, Atp5f1d, Fnbp4, Hadhb, Pitpnb, Ppp2cb, Trir, Ilk, Man2c1, Ppp4r3a, Timcc, Banf1, Rufy1, Cyp2c6, Cp, Zfp36l1,
Abhd17c, Clu, Cdh17, Mob4, Cd1d1, Alb, Enpp3, Pck1, Cib1, Eif3g, Mrpl15, Stip1, Cavin3, Myh9, Tgm2, Cyp51, Bri3, Proc, Ctsl, Nr0b2, LOC685548, Cstb, Ankrd13c, Tspan3, Atp6ap2,
Pabir1, Ldhal1, Hmga2, Degs1, Ints14, Epcam, Fez2, Ubl3, Fhl2, Trap1, Atp5mc3, Papss2, Arhgap8, Stk10, Clp1, Papss1, Furin, Mgmt, Tagln, Dlat, Myadm, Slpi, Adss2, Slc25a3, Pacc1,
Ube2b, Hnrnpk, Dst, Dnpep, Hprt1, Armc5, Ssr2, Laptm4b, Cnn1, Serpina10, Aifm1, Creg1, Aldh3a2, Tagln2, Iars1, Memo1, Mst1, Slc6a18, Nipsnap3a, Rpl6, Mrpl28, Tm4sf4, Ccn2, Aopep, Nfe2l2,
Nlgn2, C4bpa, Gdi2, Puf60, Wbp2, Adora3, Babam1, Skic8, Gem, Med1, Rarres2, Eif4e2, Ptpn11, Trak2, Tln2, Tle5, Acta2, Srd5a1, Ppif, Gchfr, Iah1, Cox7b, Stat3, Dennd6a, Tnfsf12,
Khk, UGT1A6, Commd8, Ccdc28a, Ccdc17, Picalm, Pmvk, Cdc42, Snapin, Rnaset2, Pdlim5, Hbs1l, Tnfrsf12a, Ubr7, Psat1, Acaa1b, Ddx50, Ppp1r14a, Ndufb11, Tceal8, Arl8b, Glod5, Fam120a, LOC120101643, Vkorc1,
Cdc50a, Scp2, Gspt1, Raly, Perp, Pnp, Glb1, Cnn3, Tceal9, Akr1d1, Xylb, Cln8, Cav1, Slc19a1, Tacr1, Man2a1, Mfge8, Entpd4, Tprg1l, Cpb2, Kpna3, Mat1a, Snw1, Atp5f1c, Psma2,
Btg2, Ctsd, Hmgn1, Plat, Atp5f1a, Fmo5

Down-regulated or lower (319):
Usp3, Mrpl53, Ugt2b15, Lsm5, Lsr, Psme1, Nherf1, Ppp3ca, Arl6ip5, Irak1, Sft2d2, Ccng1, Shmt2, Bag3, Tgif1, Cyp2e1, Mgst1, Ethe1, Pgam1, Nedd8, Tars1, Yme1l1, Plrg1, Poll, Cideb,
Akr1b15, Cyp2c11, Serpina3m, Rpl32, Cxcl11, Psmc5, Cyp2c22, Tmem176a, Adora1, Osgin1, Tuba1b, Stmp1, Fat1, Dus1l, Tpt1, Anp32a, Sc5d, Dis3l, Fbxo7, Mgat3, Kmt5c, Nob1, Sec11c, Grn, Ndufaf8,
Gstm1, Gsta3, Ndufa5, Lurap1l, Havcr1, Chmp6, Urod, Pon1, Dnase2b, Psmb10, Atosb, Slc39a4, Nme1, C5h1orf174, Rps8, Agt, Cd2ap, Ostf1, Snrpel1, Lcn2, Pnrc1, Hspa8, Prdx1, Pgk1, Rps3a, Hp,
Tmem128, Asgr1, Dhrs1, Pttg1ip, Nap1l4, Cldn3, Armc10, Lrrc42, Hspa5, Psmb9, Papolb, Glul, Serpina3c, LOC100910973, Polr3a, Vdac2, Emc10, Mterf4, Rbis, Cisd3, Ugdh, Mrpl18, Ctsc, Fam111a, Rpl29,
Timm8a1, Hao2, Usp5, Stmn1, Cnp, Tst, Clcc1, Rbm3, Tmed7, Ugp2, Jtb, Vtn, Rab5if, Kansl2, Palm2akap2, Ubqln1, Dohh, Hmox1, Hmgn3, Mtmr6, Acads, Ldha, Phlda3, Hspe1, Ywhah,
Atp5mc2, Rnh1, Ddi2, Gc, Rpl35a, Brox, Tcp1, Atp5po, Znrf1, Cr1l, Tmem256, Pgls, Pdia3, Copz1, Cyp3a23-3a1, Ergic1, Rab11a, Ptprj, Rpl39, Papola, Lypla2, Psmc2, Rps10, Irf7, Cd276,
Rps17, Tubb4b, Hcfc1r1, Slc3a2, Use1, Cops4, Rpl10, Tmed2, Cycs, Helz2, Cxcl1, Psme2, Fth1, Ptpn21, Apcs, Tbca, Wfdc2, Resf1, C17h6orf62-ps1, Tmed9, Cxcl9, Prps1, Rhoa, Rpl12, Lgals3,
Adam15, Tmem223, Bzw1, Ybx1, Rheb, Ptgr1, Tmem134, Swi5, Creld2, Eif2s1, Ube2l6, Psmb3, Cyp3a18, Ca3, Pnpla2, Exosc4, Gnpnat1, Slc38a4, Tbce, Psmd5, Ephx1, Psma5, Bsg, Serpina3n, Cox5a,
Oser1, Iftap, Tmem222, Srm, Mif, Fads3, Kcna2, Psma1, Rps19, Selenow, Sert1, Churc1, Stk38, Timm10, Grhpr, Mrps18b, Oas1k, Phb2, Gclm, Osbpl9, Pkp2, Akr1c14, Acadm, Ube2g2, Rps15,
Rnase4, C13h1orf115, Nudt21, Sdhd, Ube2j2, Npm1, A2m, Calm2, Eif3h, Smpd1, Rab17, Rps6, Cldnd1, Mapk6, Gstt3, Hspb8, G0s2, Tmod3, Mpp1, Pgrmc1, Dnajc3, Akr7a3, Stx4, Mbd3, Sod2,
Timm13, Rad23b, Sod1, Farsb, Coq4, Rps7-ps20, Fabp1, Alad, Cfl1, Cidea, Isyna1, Ndufb10, Arap1, Ak3, Nploc4, Pdia4, Golga7, Tubb5, Hnrnpa1, Poglut1, Apoa1, Babam2, Vmp1, Pgap2, Cxcl16,
Smad5, F5, Actl6a, Prkci, Gstp1, Srxn1, Trex1, Pts, Kdelr1, Uso1, Apoe, Srsf11, Spcs3, Cd14, Cops6, Hsd17b6, Wsb2, Uqcrh, Rbm10, Psma6, Tmbim6, Rack1, Sdf2l1, Srrm2, Enpep,
Sptbn1, RGD1564906, Mpst, Abcb6, Fam107b, Agrn, Spp2, Nqo1, Psmb7, Rps20, Tsku, Sephs2, Zwint, Mrpl17, Araf, Apoc1, Akr1a1, Rpl10a
